Gene set: CRCGN013_HEPG2_24H:C06
Species: Homo sapiens
Database: Harmonizome dataset Carcinogenome Chemical Perturbation Carcinogenicity Signatures
Description: 4-nitroanthranilic acid 1.27 um perturbation at 24 h in HEPG2 (Carcinogenome)
Set type: small molecule perturbation
Association: gene-small molecule perturbation associations by differential expression of gene following small molecule perturbation
Measurement: gene expression by L1000 assay

Increased expression (25):
RRS1 DDX42 PPARG RPP38 TBP SFTPB CBR3 PFKL PPP1R13B SSBP2 NOSIP GPER1 CHN1 CHMP6 EGF IKBKE JADE2 CDK19 ABCC5 HOXA10 ADAT1 P4HTM SIRT3 RRAGA ST20-MTHFS

Decreased expression (10):
GNAS CASP7 OXA1L CDC20 C2CD5 FGFR4 LDHD CCNB1 IARS2 CCNB2
